Organism: Mus musculus
Source: Enrichr library RNAseq Automatic GEO Signatures Mouse
Set type: genes differentially expressed between conditions of a GEO RNA-seq study

Up-regulated or higher (250):
2700099C18Rik, Abt1, Ackr4, Ak2, Alkbh1, Anapc15, Apex1, Apon, Arhgap45, Arrdc3, Asb6, Atg14, Atp5me, Atp5mf, Atp5mg, Atp5mk, Bak1, Bambi, BC005624, Bet1l, Bola2, Bola3, Brd2, Brix1, Brms1,
Cacng4, Ccn1, Ccne2, Ccnl1, Cdc42ep5, Cdhr5, Cdk2ap1, Cdx2, Cenpw, Chchd1, Churc1, Clk1, Cnih2, Cnn2, Coa3, Cops5, Cops9, Daxx, Ddx20, Ddx31, Ddx41, Ddx51, Ddx55, Ddx56, Dhx38,
Dhx9, Dipk2a, Dlx5, Dlx6, Dnajb14, Dnttip2, Dph7, Drg2, Dusp5, Dusp9, Dynll1, E2f7, Ears2, Eed, Eef1akmt1, Egr2, Eif4a2, Eif4e, Eloc, Elp6, Enoph1, Epc1, Epop, Evx1, Exosc3,
Fam110d, Fes, Foxb1, Foxn4, Fsaf1, Galnt16, Gap43, Gdf3, Gm10273, Gm10401, Gm15645, Gm18492, Gm19426, Gm4353, Gm7993, Gm9761, Gng10, Gpatch3, Gpx4, Grsf1, Grwd1, Gtf2h5, Gtf3c6, Haus8, Hells,
Helq, Hes1, Hmga2, Hnrnpc, Hnrnpd, Hnrnpm, Hoxa1, Hoxa3, Hoxb8, Hspa14, Hspbap1, Id1, Id2, Ier2, Iftap, Insm1, Irx3, Irx5, Jun, Kctd8, Klf4, Klf6, Klhdc4, Klhl21, Lfng,
Lpar1, Lrr1, Lsm3, Lsr, Ltv1, Macroh2a2, Magec2, Mas1, Mbd3, Mcm4, Med29, Meis2, Mpped1, Mrpl11, Mrpl16, Mrpl20, Mrpl51, Mrps16, Msx1, Msx2, Mtfr2, Nadsyn1, Neurog1, Neurog3, Nifk,
Nkx1-2, Nodal, Nr4a1, Nrp2, Nudt4, Nup42, Odc1, Id3, Ost4, Parl, Phf5a, Phlda2, Piga, Plekha2, Plk3, Pnma5, Pnn, Pno1, Polr1g, Polr2d, Polr2e, Polr2k, Ppwd1, Prpf38a, Psmc5,
Psmg3, Pum3, Pwp1, Rangap1, Rasl11b, Rbbp7, Rbm34, Rbm8a, Rexo4, Rin3, Ripk1, Rnf225, Rrs1, Rtf2, Sall2, Sall3, Sart3, Selenoh, Serf2, Sp5, Slc18b1, Slirp, Slitrk2, Smad7, Smn1,
Smndc1, Snai1, Snf8, Snrnp27, Snrnp40, Socs3, Sp8, Srsf3, Stub1, Taf1d, Tbrg4, Tceal8, Tfap2c, Thyn1, Timm13, Timm8b, Tma7, Tmem238, Tomm22, Topors, Trex1, Trip13, Trmt44, Trmt61a, Tsen15,
Tsr1, Tsr2, Tssc4, U2af2, U2surp, Unc13d, Usp50, Utp14b, Vrtn, Wdr18, Wdr77, Wfikkn1, Wnt5a, Yars2, Zcchc17, Zcchc4, Zfand2a, Zfp408, Zfp428, Zfp553, Zfp748, Zfp868, Zfp953, Znhit1, Znhit3

Down-regulated or lower (250):
Abcb1a, Abcc4, Abcg2, Abhd14b, Acap2, Acvr1b, Ago2, Aldh1l2, Als2cl, Amdhd1, Ampd2, Apbb2, Arhgap36, Arhgef12, Arhgef18, Arhgef2, Arnt2, Asah1, Atp10d, Atp13a2, Atp1a3, Atp2b1, Atp8a2, B4galt1, B4galt5,
BC030336, Bltp1, Bmf, Bmx, Brinp2, Calca, Calcr, Ccng2, Ccny, Ccpg1, Cd59a, Cd74, Cdh13, Cdh4, Cdh8, Cebpg, Cep170b, Cftr, Chchd10, Chst1, Cln8, Cnga3, Cnnm4, Cntn2, Cntnap3,
Col11a1, Col1a1, Col23a1, Col5a2, Col5a3, Col8a1, Cpm, Crebbp, Crhbp, Cthrc1, Cyb5r2, Cyria, Desi2, Dhrs7, Dip2b, Dlg2, Dnajc28, Dtna, Ehd3, Enpp5, Epas1, Etnk1, Extl1, Fam171b, Fat1,
Fbxo32, Fezf1, Fgf10, Fgf21, Flnb, Flt4, Fmnl2, Fry, Gaa, Gabrq, Gas7, Gbp9, Gjb2, Glce, Glipr2, Glra1, Gm5884, Gna13, Gpam, Gpr153, Gpt2, Gsn, H1f0, Hcn4, Heca,
Hectd1, Helz2, Herpud1, Hhla1, Hipk1, Hivep1, Ier3, Igf1r, Igf2r, Igsf3, Il17rd, Inpp5j, Insrr, Ipmk, Irs4, Jdp2, Kcnh1, Kcnj3, Kmt2d, Larp7, Lgr4, Lmtk2, Lratd2, Lynx1, Maged2,
Marchf6, Mbnl2, Mfge8, Mib2, Mitf, Mknk1, Moxd1, Mroh1, Mturn, Mxd4, Mxi1, Mylk, Ncam1, Ndrg3, Nhsl1, Nid1, Npy, Nr1d1, Nr2c2, Nupr1, Oasl2, Ogdhl, Oprk1, Optn, P2rx3,
Padi2, Per3, Pex5l, Phf10, Pkn1, Plekha1, Plekhm1, Pnpla2, Pnpla6, Prrc1, Prrc2b, Ptgs1, Lars1, Ptprg, Ptprj, Ptprs, Pxdc1, Pycr1, Rabac1, Rabgap1l, Ralgapa2, Ralgapb, Rap1gap2, Rell1, Reln,
Ret, Rgs7bp, Rassf4, Rnf24, RP23-328F3.4, Rsad2, Rsrp1, S1pr3, Scn3a, Serinc3, Serinc5, Serpini1, Sesn2, Sft2d2, Slc12a1, Slc1a3, Slc1a5, Slc22a23, Slc25a23, Slc25a37, Slc27a2, Slc39a8, Slc5a3, Slc7a1, Slc7a7,
Slpi, Smg1, Smt3h2-ps4, Smyd3, Snx30, Sphkap, Spry3, Sptb, Sqor, St8sia4, Stard8, Stk40, Stom, Syne3, Syt1, Syt13, Tapbp, Tbcel, Tceanc, Tcf4, Tfcp2l1, Tfdp2, Tgfb3, Thap2, Tmem154,
Tmem170, Tmx4, Tnfaip2, Tnks2, Tnrc6b, Trim66, Trio, Tro, Trp53inp2, Trpm7, Tspan17, Tspan2, Tspan9, Ttll7, Tub, Vat1, Wdfy4, Wdr7, Wipi1, Zbtb44, Zc3hav1, Zcchc14, Zcchc24, Zfp420, Zfp663

Gene set: Modes Smad2 Nodal Chip GSE77454 5
Study: GSE77454
